Tegaserod
Homo sapiens, Enrichr library LINCS L1000 Chem Pert Consensus Sigs

Set type: genes differentially expressed after treatment with a drug or compound
Resource: https://maayanlab.cloud/sigcom-lincs/#/Download

Up-regulated or higher (244):
ACTA1, ADIRF, AGTPBP1, ANK2, ANXA6, AOC1, APOD, ARHGEF2, ARPP19, ASNS, ASS1, ATF3, ATF4, ATP2B1, ATP8B1, BCL2A1, BCL3, BMP2, BSDC1, BTG1, BTG2, CALB1, CAPN3, CAPN6, CCL20,
CCL4, CCL5, CD37, CD55, CDK17, CDK5RAP3, CDKN1A, CDKN1B, CEACAM5, CEACAM6, CEBPG, CHAC1, CHIC2, CKM, COL16A1, COL9A2, CORO1A, CPA3, CRABP2, CRISPLD2, CSF3R, CSRP1, CTH, CXCL1, CXCL14,
CXCL2, CXCL3, CXCL8, CYP51A1, DCLK1, DDAH1, DDIT3, DDIT4, DHCR7, DNAJB1, DNAJB9, DNAJC12, DUSP3, DUSP5, DYRK3, EEF1D, EIF1AY, EIF2AK3, EPS8, FBN2, FBXW12, FNBP4, FOSL2, G0S2, GABRP,
GDF15, GEM, GFPT2, GPM6B, GPRC5A, GRB10, GREM1, HAUS2, HBEGF, HBP1, HERPUD1, HMGCS1, HMOX1, HNRNPA1, HSD17B7, HSPA5, HSPA6, IDI1, IER3, IER5, IFRD1, INHBA, INSIG1, INSR, ISG20,
JMJD6, JUN, JUND, KCNJ15, KDM3A, KLF2, KLF5, KLF6, KLHL24, KLHL41, KRT14, LAMA3, LAMB3, LAMC2, LARP6, LCN2, LDLR, LIF, LIN37, LIPG, LPIN1, LTF, MAGED2, MAP1LC3B, MAP3K8,
MATN2, MB, MKNK2, MLPH, MMP7, MSMO1, MT1X, NAMPT, NAV2, NEBL, NEU1, NFIL3, NFKBIA, NMRK1, NOTCH2NLA, NPC1, NPIPA1, NPIPB3, NSDHL, NTRK2, NUPR1, OGA, OGFRL1, OGN, OSBPL2,
OSER1, PAK1, PAN2, PCK2, PENK, PER1, PGGHG, PLAT, PMAIP1, PNRC1, PPP1R15A, PPP2R2A, PTBP2, PTN, PTX3, RAB9A, RABGGTB, RAP1GAP, RBM34, RBPJ, RELB, RGS16, RHOB, RIPK2, RLF,
RND3, RNF19B, RORA, RPL10, RRAGC, RSF1, RSRC2, S100A11, S100P, SAT1, SCG5, SCUBE2, SDC4, SELENBP1, SETD5, SFRP1, SLC19A2, SLC3A2, SLC6A14, SLC7A11, SLC7A5, SOX9, SPAG9, SPART, SQLE,
SQSTM1, STC1, STC2, STK10, STK38, SUCO, TAC1, TACSTD2, TAX1BP1, TBX3, TCIM, TCN1, TFF1, TFF3, THBS4, TIPARP, TNFAIP6, TNFRSF10B, TNNC2, TPBG, TRIB1, TSC22D3, TSPYL2, TUBB2A, TUBB2B,
TUFT1, UAP1, UPP1, VAT1, VEGFA, WBP2, WBP4, WIPI1, XBP1, XPOT, YY1AP1, ZC3H12A, ZFAND5, ZFP36, ZMYM2, ZNF160, ZNF430, ZNF44, ZNF721

Down-regulated or lower (244):
WSB2 LSM6 SLC3A1 BICD1 CDK2AP1 PBK TMPO FABP1 GSN KMO PLK1 ATP5MG USP7 FABP6 ALDH1A3 GTF2H5 TASOR GTPBP8 SAMM50 TMEM14B RCN2 FANCI EPB41L4B CCNA2 OIP5
MPPED2 PDSS1 COMMD10 TIMM8B ADCY1 ADAMDEC1 BIRC5 RPA2 SNRNP25 HDDC2 SLC4A4 RRS1 RHOBTB3 PHACTR2 MRPL16 MAD2L1 PDHB PRKD3 CYC1 SLC26A2 DNAJC9 TDO2 LANCL1 TMEM14A APOA2
CIAO1 CCND3 LAMA4 ASF1B ZSCAN31 SNRNP40 PTTG1 FGFR3 ABHD2 AURKA SUCLG2 MEIS1 FUCA1 SUMO3 STARD7 TRIP13 MRPS27 HMGN3 TRIM14 CALD1 NCAPG2 PGAM1 MCM10 SPDL1 EPHX2
POP5 PON2 ERAP1 DHFR DCK PXMP2 TFRC NDUFB3 UGT2B28 GJA1 PRKCA MRPL39 PRIM1 DHRS11 CCNB1 CPS1 HMGCS2 NDUFA8 SKP2 SRSF1 UQCRQ TYMS IGFBP2 FSD1 ASRGL1
ITGB1BP1 HOXB7 ECI2 NDRG3 MRPL15 SELENOT RANBP1 PUDP B4GAT1 MRPS7 EXOSC4 RRM2 POSTN LCMT2 HLA-DQB1 PON3 PRKAR2B CD200 DLGAP5 CSTF2T NDUFS3 NSL1 GSTO1 NDUFB6 IARS2
GALNT12 TSPAN12 LEF1 ALDH5A1 PLOD2 NAAA EIF2S3 AASDHPPT ADARB1 ANPEP SOX17 CTSO RAB31 BTBD3 HOXB2 TMX1 CDK1 AQP3 TPRKB MRPS16 CKB EGLN3 CD1B ASF1A NLRP2
HLA-DQA1 MN1 TMPRSS2 KIF20A LMNB1 CEP70 CP WDR77 PLSCR4 RMI1 SPR NCAPH TNFSF10 FEN1 ATP5MC3 NCAPD3 MRPL35 COX16 HOXC6 TMEM126B RPIA UQCR10 ZWINT TUBB CD1E
SHROOM2 RELN MAP7 TRIB2 APOB NIF3L1 MGST2 NR2F1 PRAME CAAP1 TOMM22 CYB5A ZNF589 CDKN2C SDC2 NPR3 CDH2 CIAPIN1 TMSB15A SLC25A20 SPON1 GINS1 ANGPT1 HPF1 NDUFAB1
PSMD10 LEPR CFAP298 FOLR1 ANP32A PCLAF RFC2 AKAP7 LAMP3 TCF4 SNX10 NDUFB5 SAMHD1 BICC1 ITGA6 TPGS2 CNN3 ATP5MC1 LIG1 MAT2B ATP5PF PEX3 SMAD1 LIMS1 FGA
MYH10 TSPAN6 MDH1 ABCC4 VOPP1 MCCC2 CCND1 SHQ1 ATP6V1A F12 SAC3D1 IMP3 PTPRM UBE2E3 CBR3 LARS2 CDC25A EMX2 POLE2
